# LJP006 HS578T 3H-selumetinib-1.11

Organism: Homo sapiens
Source: Enrichr library LINCS L1000 Chem Pert
Set type: genes differentially expressed after treatment with a drug or compound
Resource: https://clue.io/

Up-regulated or higher (28):
- C7 (complement C7)
- CCL21 (C-C motif chemokine ligand 21)
- CEBPA (CCAAT enhancer binding protein alpha)
- CKB (creatine kinase B)
- CYFIP2 (cytoplasmic FMR1 interacting protein 2)
- DAPK1 (death associated protein kinase 1)
- DIO1 (iodothyronine deiodinase 1)
- FABP1 (fatty acid binding protein 1)
- FGB (fibrinogen beta chain)
- FGG (fibrinogen gamma chain)
- GAS1 (growth arrest specific 1)
- HOPX (HOP homeobox)
- ID2 (inhibitor of DNA binding 2)
- ID4 (inhibitor of DNA binding 4)
- ITM2A (integral membrane protein 2A)
- LBH (LBH regulator of Wnt signaling pathway)
- LTBP1 (latent transforming growth factor beta binding protein 1)
- MN1 (MN1 proto-oncogene, transcriptional regulator)
- MPZL2 (myelin protein zero like 2)
- NFIB (nuclear factor I B)
- NUPR1 (nuclear protein 1, transcriptional regulator)
- PDE8B (phosphodiesterase 8B)
- PEX11A (peroxisomal biogenesis factor 11 alpha)
- SC5D (sterol-C5-desaturase)
- STOM (stomatin)
- STXBP2 (syntaxin binding protein 2)
- TMEM47 (transmembrane protein 47)
- ZBTB16 (zinc finger and BTB domain containing 16)

Down-regulated or lower (47):
PHLDA2 TNS3 HIPK2 AKR7A3 NTRK2 ARL4C JUN FOSL1 MAFF F3 STX1A PRSS2 TFF1 SOX9 IER3 INSM1 MAP7 MYC AKR7A2 KAZN PTPRN2 APLP1 QDPR TMEM158 DUSP5
STC1 HBEGF PCSK1 IGFBP2 BEX1 SEZ6L2 PTX3 CCL2 CHN1 VCAM1 PHLDA1 DKK1 DUSP6 EFNB2 SPRY2 SNAP25 GRIA2 CHGB TCF4 TCN1 ENPP2 EMP1
